Organism: Homo sapiens
Source: Harmonizome dataset CMAP Signatures of Differentially Expressed Genes for Small Molecules
Set type: small molecule perturbation
Association: gene-small molecule associations by differential expression of gene following small molecule perturbation
Measurement: gene expression by microarray

Increased expression (100):
ACSBG2 ADAM19 ADAM5 AFDN AIRE ANKRD7 APBB2 APOC4 APPBP2 B9D1 BCL2L1 BRF1 C11orf16 C7 CALD1 CCL13 CD36 CD6 CDC14B CELA2A CFAP45 CFAP74 CHGA CNGB3 COL5A2
COL6A1 COX11 CSF1 CTNND1 CYP2E1 DLX2 DTNB DZIP3 ERG FERMT1 FGF6 FXYD2 FZR1 GAL GFER GPATCH4 GRIA1 GSK3A GTF2A1 H2AC16 HNF4A HR IFNB1 IGFBP5 IL33R
KLHL1 LENEP LILRB3 MAP6D1 MC3R MORC1 MSI1 MYL4 MYO6 NAG18 NECAB2 NF2 NPHS1 NPPA PAX2 PDE4C PDLIM7 PIGR PLA2G3 PLA2G4C PLCH1 POU5F1P4 PSG4 RHOD RIPOR2
RUNDC3A RUNX1 SAA3P SCUBE3 SHMT1 SIGLEC5 SIL1 SUPT20H SVEP1 SYT13 TAS2R1 TBC1D9 TBX2 TEF TFDP3 TFPI TMEM176B TMPRSS6 TRIM3 TRMT1 TSKU ULBP1 VCX2 ZBTB22 ZNF407

Decreased expression (99):
- PDK3 (pyruvate dehydrogenase kinase 3)
- GPATCH3 (G-patch domain containing 3)
- PANX1 (pannexin 1)
- CHMP7 (charged multivesicular body protein 7)
- KIAA0232 (KIAA0232)
- CLN6 (CLN6 transmembrane ER protein)
- NFE2L3 (NFE2 like bZIP transcription factor 3)
- RASSF1 (Ras association domain family member 1)
- CRIP1 (cysteine rich protein 1)
- CD320 (CD320 molecule)
- CSF3R (colony stimulating factor 3 receptor)
- GALNT12 (polypeptide N-acetylgalactosaminyltransferase 12)
- CD3D (CD3 delta subunit of T-cell receptor complex)
- EMILIN2 (elastin microfibril interfacer 2)
- ZNF273 (zinc finger protein 273)
- HPSE (heparanase)
- GET1 (guided entry of tail-anchored proteins factor 1)
- ALDH2 (aldehyde dehydrogenase 2 family member)
- RTL8A (retrotransposon Gag like 8A)
- MINDY2 (MINDY lysine 48 deubiquitinase 2)
- SPR (sepiapterin reductase)
- MCOLN1 (mucolipin TRP cation channel 1)
- FUT8 (fucosyltransferase 8)
- C1orf56 (chromosome 1 open reading frame 56)
- EEIG1 (estrogen-induced osteoclastogenesis regulator 1)
- FKBP9 (FKBP prolyl isomerase 9)
- RHBDF1 (rhomboid 5 homolog 1)
- ADM (adrenomedullin)
- TTPAL (alpha tocopherol transfer protein like)
- FGGY (FGGY carbohydrate kinase domain containing)
- FOS (Fos proto-oncogene, AP-1 transcription factor subunit)
- PARP16 (poly(ADP-ribose) polymerase family member 16)
- SYNJ2BP (synaptojanin 2 binding protein)
- ARHGAP12 (Rho GTPase activating protein 12)
- SPAG4 (sperm associated antigen 4)
- GNG11 (G protein subunit gamma 11)
- DENND4C (DENN domain containing 4C)
- METTL1 (methyltransferase 1, tRNA methylguanosine)
- HSPA6 (heat shock protein family A (Hsp70) member 6)
- CD37 (CD37 molecule)
- TMEM45A (transmembrane protein 45A)
- ZNF493 (zinc finger protein 493)
- DOLK (dolichol kinase)
- CCDC69 (coiled-coil domain containing 69)
- PRICKLE3 (prickle planar cell polarity protein 3)
- TMEM158 (transmembrane protein 158)
- GALK1 (galactokinase 1)
- SLC6A8 (solute carrier family 6 member 8)
- CTNNBL1 (catenin beta like 1)
- HERC6 (HECT and RLD domain containing E3 ubiquitin protein ligase family member 6)
- CYTIP (cytohesin 1 interacting protein)
- PIK3R5 (phosphoinositide-3-kinase regulatory subunit 5)
- LIG4 (DNA ligase 4)
- PORCN (porcupine O-acyltransferase)
- RCBTB2 (RCC1 and BTB domain containing protein 2)
- GYS1 (glycogen synthase 1)
- PDZD7 (PDZ domain containing 7)
- PECR (peroxisomal trans-2-enoyl-CoA reductase)
- AGPAT4 (1-acylglycerol-3-phosphate O-acyltransferase 4)
- SPATA20 (spermatogenesis associated 20)
- ZNF468 (zinc finger protein 468)
- KIAA0753 (KIAA0753)
- GNRH1 (gonadotropin releasing hormone 1)
- PPARG (peroxisome proliferator activated receptor gamma)
- ARHGEF3 (Rho guanine nucleotide exchange factor 3)
- TAB1 (TGF-beta activated kinase 1 (MAP3K7) binding protein 1)
- ENO2 (enolase 2)
- ZNF76 (zinc finger protein 76)
- DAAM1 (dishevelled associated activator of morphogenesis 1)
- ABHD4 (abhydrolase domain containing 4, N-acyl phospholipase B)
- MTERF1 (mitochondrial transcription termination factor 1)
- TBCCD1 (TBCC domain containing 1)
- PPP1R3C (protein phosphatase 1 regulatory subunit 3C)
- ZNF83 (zinc finger protein 83)
- PRKCZ (protein kinase C zeta)
- CSTPP1 (centriolar satellite-associated tubulin polyglutamylase complex regulator 1)
- SLITRK5 (SLIT and NTRK like family member 5)
- SERINC5 (serine incorporator 5)
- GIN1 (gypsy retrotransposon integrase 1)
- TRIM36 (tripartite motif containing 36)
- TMEM242 (transmembrane protein 242)
- RTL10 (retrotransposon Gag like 10)
- MOCS3 (molybdenum cofactor synthesis 3)
- TTLL1 (TTL family tubulin polyglutamylase complex subunit L1)
- PHACTR1 (phosphatase and actin regulator 1)
- TRPV1 (transient receptor potential cation channel subfamily V member 1)
- MBTPS2 (membrane bound transcription factor peptidase, site 2)
- ITGAV (integrin subunit alpha V)
- ERO1B (endoplasmic reticulum oxidoreductase 1 beta)
- SCYL2 (SCY1 like pseudokinase 2)
- SLC25A40 (solute carrier family 25 member 40)
- TESK2 (testis associated actin remodelling kinase 2)
- ZNF408 (zinc finger protein 408)
- GPNMB (glycoprotein nmb)
- HOPX (HOP homeobox)
- ZNF536 (zinc finger protein 536)
- MAP3K8 (mitogen-activated protein kinase kinase kinase 8)
- CD69 (CD69 molecule)
- IFT81 (intraflagellar transport 81)

Gene list: dicloxacillin-2445
